LJP007 HT29 24H-dinaciclib-0.12
Homo sapiens, Enrichr library LINCS L1000 Chem Pert

Set type: genes differentially expressed after treatment with a drug or compound
Resource: https://clue.io/

Up-regulated or higher (117):
- AAMDC (adipogenesis associated Mth938 domain containing)
- ADCY1 (adenylate cyclase 1)
- ADD3 (adducin 3)
- ADGRF5 (adhesion G protein-coupled receptor F5)
- APOA2 (apolipoprotein A2)
- ASPN (asporin)
- ATF3 (activating transcription factor 3)
- ATXN1 (ataxin 1)
- BCHE (butyrylcholinesterase)
- CADM1 (cell adhesion molecule 1)
- CCN1 (cellular communication network factor 1)
- CCN2 (cellular communication network factor 2)
- CD3D (CD3 delta subunit of T-cell receptor complex)
- CEP350 (centrosomal protein 350)
- CHI3L1 (chitinase 3 like 1)
- CILP (cartilage intermediate layer protein)
- CKB (creatine kinase B)
- CLU (clusterin)
- COL4A5 (collagen type IV alpha 5 chain)
- COL5A2 (collagen type V alpha 2 chain)
- COXFA4 (cytochrome c oxidase associated subunit FA4)
- CREM (cAMP responsive element modulator)
- CSRP2 (cysteine and glycine rich protein 2)
- DST (dystonin)
- DUSP1 (dual specificity phosphatase 1)
- ECM1 (extracellular matrix protein 1)
- EGFL6 (EGF like domain multiple 6)
- EGR1 (early growth response 1)
- ERBB4 (erb-b2 receptor tyrosine kinase 4)
- FOLR1 (folate receptor alpha)
- FOS (Fos proto-oncogene, AP-1 transcription factor subunit)
- FOSB (FosB proto-oncogene, AP-1 transcription factor subunit)
- FRY (FRY microtubule binding protein)
- G0S2 (G0/G1 switch 2)
- GADD45B (growth arrest and DNA damage inducible beta)
- GALC (galactosylceramidase)
- GATAD1 (GATA zinc finger domain containing 1)
- GNG10 (G protein subunit gamma 10)
- GOLGA8A (golgin A8 family member A)
- GPNMB (glycoprotein nmb)
- HACD1 (3-hydroxyacyl-CoA dehydratase 1)
- HBE1 (hemoglobin subunit epsilon 1)
- HGF (hepatocyte growth factor)
- HLA-DQA1 (major histocompatibility complex, class II, DQ alpha 1)
- IDS (iduronate 2-sulfatase)
- IER3 (immediate early response 3)
- IFI6 (interferon alpha inducible protein 6)
- IGFBP2 (insulin like growth factor binding protein 2)
- IGFBP3 (insulin like growth factor binding protein 3)
- IGFBP7 (insulin like growth factor binding protein 7)
- IKBKE (inhibitor of nuclear factor kappa B kinase subunit epsilon)
- ISG15 (ISG15 ubiquitin like modifier)
- ITK (IL2 inducible T cell kinase)
- ITM2A (integral membrane protein 2A)
- ITPR1 (inositol 1,4,5-trisphosphate receptor type 1)
- JUN (Jun proto-oncogene, AP-1 transcription factor subunit)
- KCNJ16 (potassium inwardly rectifying channel subfamily J member 16)
- KCNS3 (potassium voltage-gated channel modifier subfamily S member 3)
- KLHL24 (kelch like family member 24)
- LAPTM4B (lysosomal protein transmembrane 4 beta)
- LGALS3 (galectin 3)
- LOX (lysyl oxidase)
- LTBP1 (latent transforming growth factor beta binding protein 1)
- MAOA (monoamine oxidase A)
- MAPKAPK3 (MAPK activated protein kinase 3)
- MEG3 (maternally expressed 3)
- MFAP3L (microfibril associated protein 3 like)
- MMP9 (matrix metallopeptidase 9)
- MSRB2 (methionine sulfoxide reductase B2)
- MSX1 (msh homeobox 1)
- MT1F (metallothionein 1F)
- MXRA7 (matrix remodeling associated 7)
- NGRN (neugrin, neurite outgrowth associated)
- NIBAN1 (niban apoptosis regulator 1)
- NR3C1 (nuclear receptor subfamily 3 group C member 1)
- NR4A1 (nuclear receptor subfamily 4 group A member 1)
- NR4A2 (nuclear receptor subfamily 4 group A member 2)
- NRCAM (neuronal cell adhesion molecule)
- NTS (neurotensin)
- PDLIM3 (PDZ and LIM domain 3)
- PIK3R1 (phosphoinositide-3-kinase regulatory subunit 1)
- POSTN (periostin)
- PPFIBP1 (PPFIB scaffold protein 1)
- PPP1R3C (protein phosphatase 1 regulatory subunit 3C)
- PRAME (PRAME nuclear receptor transcriptional regulator)
- PSPH (phosphoserine phosphatase)
- RAB2A (RAB2A, member RAS oncogene family)
- RASGRP1 (RAS guanyl releasing protein 1)
- RBP1 (retinol binding protein 1)
- REG1A (regenerating family member 1 alpha)
- RETREG1 (reticulophagy regulator 1)
- RGS1 (regulator of G protein signaling 1)
- RPS5 (ribosomal protein S5)
- RRAGD (Ras related GTP binding D)
- SEL1L3 (SEL1L family member 3)
- SERPINA1 (serpin family A member 1)
- SFRP4 (secreted frizzled related protein 4)
- SH3BGRL (SH3 domain binding glutamate rich protein like)
- SLC2A3 (solute carrier family 2 member 3)
- SMYD3 (SET and MYND domain containing 3)
- SOCS3 (suppressor of cytokine signaling 3)
- STC1 (stanniocalcin 1)
- STC2 (stanniocalcin 2)
- STK38L (serine/threonine kinase 38 like)
- SVIL (supervillin)
- TCEAL9 (transcription elongation factor A like 9)
- TCF4 (transcription factor 4)
- TCF7 (transcription factor 7)
- TMEM14B (transmembrane protein 14B)
- TNNT1 (troponin T1, slow skeletal type)
- TRA2A (transformer 2 alpha homolog)
- TTC3 (tetratricopeptide repeat domain 3)
- UGP2 (UDP-glucose pyrophosphorylase 2)
- VEGFA (vascular endothelial growth factor A)
- VTCN1 (V-set domain containing T cell activation inhibitor 1)
- ZDHHC11 (zDHHC palmitoyltransferase 11)
- ZSCAN18 (zinc finger and SCAN domain containing 18)

Down-regulated or lower (79):
- DKK1 (dickkopf Wnt signaling pathway inhibitor 1)
- CEACAM5 (CEA cell adhesion molecule 5)
- KRT14 (keratin 14)
- IVNS1ABP (influenza virus NS1A binding protein)
- CCND1 (cyclin D1)
- TM9SF3 (transmembrane 9 superfamily member 3)
- SFN (stratifin)
- PSMG1 (proteasome assembly chaperone 1)
- SERPINB5 (serpin family B member 5)
- RAPGEF2 (Rap guanine nucleotide exchange factor 2)
- CLTC (clathrin heavy chain)
- S100P (S100 calcium binding protein P)
- HSPA8 (heat shock protein family A (Hsp70) member 8)
- S100A7 (S100 calcium binding protein A7)
- CDC25B (cell division cycle 25B)
- MAP3K4 (mitogen-activated protein kinase kinase kinase 4)
- FERMT1 (FERM domain containing kindlin 1)
- NOP56 (NOP56 ribonucleoprotein)
- IGFBP4 (insulin like growth factor binding protein 4)
- PDS5B (PDS5 cohesin associated factor B)
- INPP1 (inositol polyphosphate-1-phosphatase)
- USP22 (ubiquitin specific peptidase 22)
- SLC25A32 (solute carrier family 25 member 32)
- RNPS1 (RNA binding protein with serine rich domain 1)
- FBL (fibrillarin rRNA 2'-O-methyltransferase)
- ERBB2 (erb-b2 receptor tyrosine kinase 2)
- PPP3CA (protein phosphatase 3 catalytic subunit alpha)
- LASP1 (LIM and SH3 protein 1)
- S100A2 (S100 calcium binding protein A2)
- MARCKS (myristoylated alanine rich protein kinase C substrate)
- TPBG (trophoblast glycoprotein)
- KCTD12 (potassium channel tetramerization domain containing 12)
- HNRNPAB (heterogeneous nuclear ribonucleoprotein A/B)
- TGFBR2 (transforming growth factor beta receptor 2)
- GPX2 (glutathione peroxidase 2)
- TIMM9 (translocase of inner mitochondrial membrane 9)
- AKR1B10 (aldo-keto reductase family 1 member B10)
- MALL (mal, T cell differentiation protein like)
- TYMS (thymidylate synthetase)
- TP53 (tumor protein p53)
- CEACAM1 (CEA cell adhesion molecule 1)
- CCNA2 (cyclin A2)
- HMGCS1 (3-hydroxy-3-methylglutaryl-CoA synthase 1)
- MCM4 (minichromosome maintenance complex component 4)
- CDC42EP3 (CDC42 effector protein 3)
- TXLNA (taxilin alpha)
- PCNA (proliferating cell nuclear antigen)
- NUP62 (nucleoporin 62)
- CSNK1D (casein kinase 1 delta)
- ATP1B1 (ATPase Na+/K+ transporting subunit beta 1)
- SNRPA (small nuclear ribonucleoprotein polypeptide A)
- S100A9 (S100 calcium binding protein A9)
- XBP1 (X-box binding protein 1)
- XK (X-linked Kx blood group antigen, Kell and VPS13A binding protein)
- RAE1 (ribonucleic acid export 1)
- CCT5 (chaperonin containing TCP1 subunit 5)
- UBE2C (ubiquitin conjugating enzyme E2 C)
- PIP4K2B (phosphatidylinositol-5-phosphate 4-kinase type 2 beta)
- DCK (deoxycytidine kinase)
- USP1 (ubiquitin specific peptidase 1)
- STOML2 (stomatin like 2)
- VPS28 (VPS28 subunit of ESCRT-I)
- CTNND1 (catenin delta 1)
- TRIM29 (tripartite motif containing 29)
- KLF4 (KLF transcription factor 4)
- OPN3 (opsin 3)
- PUF60 (poly(U) binding splicing factor 60)
- CALCA (calcitonin related polypeptide alpha)
- KLK6 (kallikrein related peptidase 6)
- HMGB2 (high mobility group box 2)
- LDLR (low density lipoprotein receptor)
- KRT17 (keratin 17)
- CDC20 (cell division cycle 20)
- UBE2I (ubiquitin conjugating enzyme E2 I)
- ENPP2 (ectonucleotide pyrophosphatase/phosphodiesterase 2)
- KLF5 (KLF transcription factor 5)
- NEFH (neurofilament heavy chain)
- XPO7 (exportin 7)
- CEACAM7 (CEA cell adhesion molecule 7)
